# SLC43A3

Organism: Homo sapiens
Source: Harmonizome dataset LINCS L1000 CMAP CRISPR Knockout Consensus Signatures
Set type: gene perturbation
Association: gene-gene associations by differential expression of gene A following perturbation of gene B
Measurement: gene expression by L1000 assay

solute carrier family 43, member 3.  (NCBI Entrez Gene Database, 29015)

Increased expression (250):
SYNGR3 BASP1 TIMM22 PCP4 LYZ CST3 FGFR3 CXCL9 CPVL NIBAN1 FGL2 PRKAR2B ADAMDEC1 AK4 CALB1 LCN2 ENO2 MS4A6A CITED2 H1-10 S100A8 CD2 TFF1 KYNU SNCA
ITK EPHB2 S100A9 GLUL GPX2 CYBB PTGER4 PLOD2 LGALS2 CSRP3 RNF167 PLBD1 CCL5 SVIL MEIS2 CD86 PSAP FYB1 TRIB2 PLA2G2A TXNIP MARCKS CHKB CX3CR1 AOC1
STC1 IDO1 CD4 GLOD4 NXN CARMIL1 REG1A GPD1L MNDA TM9SF3 GZMA FCGBP P2RY13 PIP5K1B CXCL12 CNN1 COQ8A FZD5 FCN1 IDE GPX3 ATP6V0E2 SLC25A36 IL7R ADAM28
CFD SORBS1 DES VEGFC APOBEC3B CSGALNACT1 GZMK BIK CRISPLD2 EFEMP1 FCER1A IL2RG AFP TSPAN8 SST ACP3 RNASET2 AP1S2 RNASE6 DCBLD2 COL6A2 EPB41L4B DMD LCP1 ANXA3
ALDH1A1 CHST2 BAMBI PRF1 AKT3 SLC25A11 MMP12 HACD3 LCP2 CAMK2N1 TIMM9 PNMA1 DIRAS3 IFRD2 DHDDS ALOX5 SUPV3L1 DEFB1 CLIC3 SLC25A12 EIF5A FBN1 KLRB1 PROM1 RARRES1
VLDLR MCTP1 PPM1H FBLN1 IL10RA PIK3CB RTN1 CCNB1IP1 CLEC10A KCNMA1 GJA1 FCER1G CSF2RB CD247 CYBRD1 PRMT1 AGR2 ACSF2 NMT2 FGFR4 CBX7 FAM171A1 GLUD1 MS4A4A BCL11B
H2AX ACTG2 OLFM4 PDE8B TARBP1 JAK2 SERPINB8 ADAP1 CHMP4A SORT1 SH3GLB2 SLC15A2 TMED3 GMDS CIDEC GALNT12 RAB5C SNX10 PARL SUCLA2 MARCHF1 ZEB2 FXYD2 IGFBP5 GZMH
EHBP1 CD7 CCNA2 CCR7 SRPRB FOS ZNF91 CD3E GATD3 HHEX GZMB HAT1 NTS FHIT NBL1 S100P EVI2A IRF8 SELPLG FKBP5 TFDP2 IL32 HDAC9 VSIG4 CCR2
MAN1C1 KIF2C C1QBP GFUS MZT2A CD14 HLTF EHBP1L1 PRKCA NIPSNAP2 REG1B CSF1R EPAS1 GLUD2 GUCY2C CYRIA PEG3 GNS KLF4 CCNB1 TESC COL9A2 CTSB CALB2 FLNA
MRPS12 RPA2 TOX3 HSD11B2 PLEKHB2 TUFT1 IL6ST GSTM3 KIF1B BIN2 VIL1 MAL AOAH PITX1 PCSK1N ALDH6A1 SMARCA2 SLC4A4 RPS5 IL15RA NRN1 PPP3CB DPYD ANPEP CHN2

Decreased expression (249):
IFI27, MX1, GAPDH, ISG15, IFIT1, IFI44L, IFI6, ZDHHC6, IFI44, CXCL14, OAS3, RSAD2, S100A2, OAS2, HERC6, IFITM1, IFIT3, ESR1, MAP7, OAS1, NFATC3, SLC39A8, HOXC6, CNOT4, KRT14,
ADGRF5, PTN, LY6E, RFTN1, CRABP2, BST2, HOPX, MSN, IRF7, SCGB1D2, IFITM2, SFTPB, CYB5R2, PELI1, SFTPA2, MMP1, KRT5, GUSBP3, FRZB, SCGB2A2, TRIM22, PTPN13, IFITM3, DDX60, SLPI,
RAPGEF5, KRT17, MX2, TNFAIP6, HEATR1, GPX7, TIMP1, HERC5, IRF9, IFIH1, INHBA, XIC, ADGRG2, CA12, PLEKHM1, AQP3, SERPING1, MFAP2, STK10, SFN, PTPRE, ADIRF, GOLGA8H, HPGD, DUSP11,
NES, SCRG1, MYO1B, XAF1, CD52, CRABP1, ZC3HAV1, MIA, RIGI, ECM1, MET, SCGB1A1, CYP4B1, RGS5, UBE2L6, OASL, SLCO3A1, CAVIN3, AMIGO2, SLC34A2, MGP, SERPINB5, LSM5, FLRT3, ACSL5,
LAMP3, IL1A, CYP2B6, PLIN2, ADAR, ELOB, AHNAK2, DPY19L1, GRIA2, STAT1, CEACAM5, SORL1, SP110, FSTL1, CACNA2D2, VIM, PRKD2, ZBTB20, FBXW12, TAP1, MYO6, IFIT5, HMGN3, ZNF22, SLC26A2,
AQP1, TUBA1A, TP53I3, PLSCR1, IL1R1, BGN, LGALS1, USP18, NTRK2, SFTPD, CHMP2A, ERG, KRT7, CCN2, GAL, HOXC10, RPS27L, SFTPC, GULP1, TNFRSF1A, SLC43A3, CSRP2, ARHGAP29, NPEPL1, TACSTD2,
NDNF, ISG20, TXN, HLA-C, TM2D3, KRT6B, C4BPA, TSC22D1, DSG3, ZNF160, DRAM1, SCGB2A1, CEP15, SH3BGRL3, JMJD1C, IGFBP4, IL13RA2, EMP1, LPCAT1, DDX39A, S100A4, DCLK1, PCSK6, HAUS2, HSPB8,
KLF6, PTK2, UGT2B4, ADCY9, CYP2J2, NFAT5, HEY1, LAMP5, TPRKB, KHDRBS3, ARHGDIB, POLR3G, TIMP3, FIS1, FABP5, WASL, MMP10, BEX3, HS3ST2, VEGFD, ZMIZ1, CREBBP, EMP2, MCOLN1, SWAP70,
SPINK1, SSH1, CYB5A, CPB1, E2F3, ELN, SPRY4, HEXIM1, EDNRA, IER5, RAPSN, HS3ST1, C19orf53, SEPTIN10, ATP8B1, SLC30A1, PIN1, DUSP5, TAOK1, HIP1, PAPSS2, S100A11, DYNLT1, LIMS1, OLFM1,
SLC35G2, KRT15, PPFIA1, ZFAND5, RSRP1, NOTCH2NLA, PPP4R1, RET, TSPAN13, ITSN2, CPT1A, TMSB15A, IL6R, MMP9, CDKN2A, STAT6, DNAJC12, CYP2C8, EFNA1, ESM1, TRIM2, PDZK1, RAB38, SPRR2B

Link: https://ncbi.nlm.nih.gov/gene/29015
